Set: BRD-A47513740_calyculin A_A375_6.0_h_10.0_um
Species: Homo sapiens
Database: Harmonizome dataset LINCS L1000 CMAP Signatures of Differentially Expressed Genes for Small Molecules
Set type: small molecule perturbation
Association: gene-small molecule associations by differential expression of gene following small molecule perturbation
Measurement: gene expression by L1000 assay

Increased expression (57):
CXCL2 IRS2 MFAP5 ID2 GREM1 MICAL2 LGR5 MB GALNT3 EREG KRT19 APBB2 TCIM CXCL1 IL1R1 GADD45B IGFBP5 VEGFA ZNF331 SNAI2 SLC24A3 LIMCH1 SERPINA1 ASS1 1060P11.3
CRISP3 HSPA6 EFHD1 MAP7 SULF1 FOSB DKK1 ADCY7 CSAD XIST GRIA2 KLF4 RABGAP1L DDAH1 TRAF5 CXCL3 DUSP1 TFPI2 SFRP4 MAF CDH1 GOLGA8H EIF1 THBD SPINT2
CITED2 MYBL1 RBM6 NR4A2 TIA1 IGLL3P ACKR3

Decreased expression (34):
ADH5 AKR1B1 AKR1C1 ATP6V0E2 BAD BST2 CD151 CD320 CD59 CKAP4 COCH CYFIP2 DDX3Y EIF5A FBLN1 ISG20 MSH6 NES NIBAN1 PCCB PHB1 POP4 PRMT1 PRMT5 PSME1
PTN RPS4Y1 SLC7A11 SPTBN1 SRPX TARS1 TLK2 TUBB2A UGCG
